# Vatalanib

Organism: Homo sapiens
Source: Harmonizome dataset DeepCoverMOA Drug Mechanisms of Action
Set type: drug perturbation
Association: gene-small molecule associations by differential expression of gene following small molecule perturbation
Measurement: protein expression by mass spectrometry

High expression (100):
THAP9 DOCK11 LRRC46 PTPRB HIPK1 MT1X E2F8 KMT2B DIPK1B ATXN7L3 FMNL3 HPD MT1E MCRIP1 NF1 TNFRSF10D MGLL YBX3 AHR FAM110C IL10RB GPATCH3 DKK1 APLP1 CAPN6
ZHX3 SEC61A1 LYSMD1 NMU IGFN1 PUS10 TYSND1 ZNF552 CEP89 DNLZ MT2A HSP90AB3P ANKRD26 DEDD VAMP8 GXYLT1 CASKIN1 PAQR4 GALNT13 ENTPD2 ACOX1 ANKLE1 MCEE KLHL25 ZC3H14
NAAA INO80B LMBR1 ZRANB1 NDUFB8 NRP1 CPEB3 TRAK2 DSTYK PRKRIP1 PLAU BFAR SSR4 MRPL43 TNFRSF6B FUNDC1 SSR3 SLC49A4 ZNF655 ALG10B POLR3K PIP4P2 FSIP2 ZNF136 MINDY4
LONP2 DENND5A RWDD2A TGIF1 ZSCAN25 SGSH COMMD2 NABP2 SEC24D CYLD MR1 RNASEH1 SMPD1 SLC67A1 UBE2W PIM3 ENO1 CLUH CACNA1E GYG1 TANC2 FASTK DCHS1 FITM2 EPHA4

Low expression (99):
- FSTL1 (follistatin like 1)
- KSR2 (kinase suppressor of ras 2)
- PIP (prolactin induced protein)
- ABHD14A (abhydrolase domain containing 14A)
- KLHL23 (kelch like family member 23)
- HS6ST1 (heparan sulfate 6-O-sulfotransferase 1)
- BCAM (basal cell adhesion molecule (Lutheran blood group))
- LOXL2 (lysyl oxidase like 2)
- ZDHHC23 (zDHHC palmitoyltransferase 23)
- IRF9 (interferon regulatory factor 9)
- ARHGEF35 (Rho guanine nucleotide exchange factor 35)
- DCLK2 (doublecortin like kinase 2)
- GCC1 (GRIP and coiled-coil domain containing 1)
- DNAJC1 (DnaJ heat shock protein family (Hsp40) member C1)
- FADS3 (fatty acid desaturase 3)
- SLC4A3 (solute carrier family 4 member 3)
- PLOD2 (procollagen-lysine,2-oxoglutarate 5-dioxygenase 2)
- PLIN2 (perilipin 2)
- ABHD2 (abhydrolase domain containing 2, acylglycerol lipase)
- ZMAT5 (zinc finger matrin-type 5)
- TMEM98 (transmembrane protein 98)
- ITGAV (integrin subunit alpha V)
- CRY1 (cryptochrome circadian regulator 1)
- CHRD (chordin)
- ADGRF1 (adhesion G protein-coupled receptor F1)
- CHAC1 (ChaC glutathione specific gamma-glutamylcyclotransferase 1)
- BICRAL (BICRA like chromatin remodeling complex associated protein)
- ZNF672 (zinc finger protein 672)
- NME3 (NME/NM23 nucleoside diphosphate kinase 3)
- EPM2AIP1 (EPM2A interacting protein 1)
- CLGN (calmegin)
- KBTBD6 (kelch repeat and BTB domain containing 6)
- ZNF12 (zinc finger protein 12)
- OTC (ornithine transcarbamylase)
- ZNF557 (zinc finger protein 557)
- ERVMER34-1 (endogenous retrovirus group MER34 member 1, envelope)
- OAF (out at first homolog)
- FBXL4 (F-box and leucine rich repeat protein 4)
- ZBTB12 (zinc finger and BTB domain containing 12)
- H2AC18 (H2A clustered histone 18)
- RBX1 (ring-box 1)
- PITPNM2 (phosphatidylinositol transfer protein membrane associated 2)
- SLC30A9 (solute carrier family 30 member 9)
- FGFBP1 (fibroblast growth factor binding protein 1)
- NR4A1 (nuclear receptor subfamily 4 group A member 1)
- LMBRD1 (LMBR1 domain containing 1)
- MREG (melanoregulin)
- HMGCR (3-hydroxy-3-methylglutaryl-CoA reductase)
- SQLE (squalene epoxidase)
- HOXA7 (homeobox A7)
- ABTB2 (ankyrin repeat and BTB domain containing 2)
- SPIRE2 (spire type actin nucleation factor 2)
- MOSPD3 (motile sperm domain containing 3)
- DHCR24 (24-dehydrocholesterol reductase)
- LINGO1 (leucine rich repeat and Ig domain containing 1)
- AGPAT5 (1-acylglycerol-3-phosphate O-acyltransferase 5)
- FKBP10 (FKBP prolyl isomerase 10)
- FBXW8 (F-box and WD repeat domain containing 8)
- CNNM1 (cyclin and CBS domain divalent metal cation transport mediator 1)
- SGSM3 (small G protein signaling modulator 3)
- PSMB10 (proteasome 20S subunit beta 10)
- IRX4 (iroquois homeobox 4)
- SERINC5 (serine incorporator 5)
- ATF3 (activating transcription factor 3)
- CELSR1 (cadherin EGF LAG seven-pass G-type receptor 1)
- FRS2 (fibroblast growth factor receptor substrate 2)
- MEGF8 (multiple EGF like domains 8)
- LMF1 (lipase maturation factor 1)
- GNPTG (N-acetylglucosamine-1-phosphate transferase subunit gamma)
- BMPR1B (bone morphogenetic protein receptor type 1B)
- SREBF2 (sterol regulatory element binding transcription factor 2)
- NEIL3 (nei like DNA glycosylase 3)
- SYDE1 (synapse defective Rho GTPase activating protein 1)
- YAF2 (YY1 associated factor 2)
- TCOF1 (treacle ribosome biogenesis factor 1)
- HROB (homologous recombination factor with OB-fold)
- RNF6 (ring finger protein 6)
- SPIN4 (spindlin family member 4)
- ANKRD52 (ankyrin repeat domain 52)
- PWWP3A (PWWP domain containing 3A, DNA repair factor)
- NPTXR (neuronal pentraxin receptor)
- SLC1A4 (solute carrier family 1 member 4)
- NAT9 (N-acetyltransferase 9)
- C7 (complement C7)
- HAPLN3 (hyaluronan and proteoglycan link protein 3)
- PLEKHG6 (pleckstrin homology and RhoGEF domain containing G6)
- P4HA2 (prolyl 4-hydroxylase subunit alpha 2)
- ITGB5 (integrin subunit beta 5)
- CILP2 (cartilage intermediate layer protein 2)
- SLC6A17 (solute carrier family 6 member 17)
- SAMTOR (S-adenosylmethionine sensor upstream of mTORC1)
- FAM219A (family with sequence similarity 219 member A)
- PTPRU (protein tyrosine phosphatase receptor type U)
- CYB5D2 (cytochrome b5 domain containing 2)
- ELK4 (ETS transcription factor ELK4)
- DGAT1 (diacylglycerol O-acyltransferase 1)
- OASL (2'-5'-oligoadenylate synthetase like)
- ERICH5 (glutamate rich 5)
- GATA6 (GATA binding protein 6)

Link: https://pubchem.ncbi.nlm.nih.gov/compound/151194
